Organism: Homo sapiens
Source: Enrichr library LINCS L1000 Chem Pert
Set type: genes differentially expressed after treatment with a drug or compound
Resource: https://clue.io/

Up-regulated or higher (176):
ACP5, ADAM12, ADD3, ADH1B, ADI1, AGT, AHCY, AKR7A2, ALDH2, ALOX5, AMFR, ANPEP, AOX1, AP2M1, AP2S1, AP3S1, ASNS, ATF3, ATP6V0B, BAG1, BBLN, BEX1, BLNK, CADM1, CCN2,
CDH6, CDKN2C, CFB, CFD, CHI3L1, CLGN, CLU, COL1A1, CPVL, CRTAP, CTSC, CTSD, CXCL12, CYBA, CYBRD1, CYP4B1, DDOST, DHCR24, DNPH1, DYNLT3, ECI1, EGR1, EIF5A, FBLN1, FBN1,
FGFR4, FHL1, FIS1, FMO2, FOLR1, FXYD2, G0S2, GAA, GFUS, GLIPR1, GPX3, GPX4, GRN, GUK1, H1-2, HLA-DPA1, HSPD1, ICAM3, IFI30, IFITM1, IFITM3, IFT57, IGFBP2, IGFBP3, IGFBP5,
IL13RA2, ISYNA1, ITGB5, KDELR1, LAMC1, LAMP3, LAPTM4B, LEPR, LOX, LRRC17, LTBP1, LY6E, LYN, MAGEA3, MAGEA6, MAN2B1, MAOA, MAPK13, MCUR1, MDFIC, METRN, MXI1, MXRA7, NDUFA1, NDUFB2,
NETO2, NLRP2, NME4, NMU, NPC2, NR4A2, NTS, NUCB1, NUPR1, OAT, OGFOD3, ORM1, P4HB, PCBP2, PDK4, PDZK1, PGGHG, PIGT, PLAGL1, PLD3, POLR2I, POLR2L, PPT1, PRKAR2B, PROS1,
PRR7, PRSS21, PSENEN, PSPH, PTGS1, QDPR, R3HDM4, RABAC1, RBP1, REG1A, RELN, RGS5, RHOQ, RNF130, RPL31, RRAGD, RTN1, RUBCNL, SCARB2, SDC2, SEL1L3, SELENOP, SERPINE1, SGCB, SH3BGRL3,
SLC6A8, SLIT2, SNHG32, SPINT2, STC1, STT3A, TBC1D9, TGFA, TGFB1, TGM2, TIMP3, TMEM14B, TMEM258, TMSB15A, TMT1A, TPGS2, TSPO, TTC3, TUSC3, TYROBP, UBE2M, UQCRQ, ZBTB38, ZNF274, ZNF331,
ZSCAN18

Down-regulated or lower (110):
ACBD3, AMIGO2, ATP1B1, BAG3, BHLHE40, BPHL, CAB39, CASP7, CBR3, CCNA2, CCNB2, CDC20, CDC25A, CDC25B, CDC42EP3, CDC50B, CDK1, CEACAM5, CEACAM6, CHORDC1, CLTC, CRNKL1, CRYBG1, DNAJB1, DUSP4,
DUSP6, DUSP7, ENC1, EPS8, EXOSC4, FEN1, FERMT1, FNBP1, FOSL1, GINS1, GLRX, HBB, HOPX, HOXA10, HPGD, HSP90AB1, HSPA8, HSPH1, ITPKB, KIF14, KRT6B, LDLR, LTF, LYPD3, MKI67,
MKNK2, MUC5B, NES, NGDN, NMI, NOL11, NOP56, NRIP1, NRN1, NSFL1C, NUP62, NUSAP1, OPN3, OXSR1, PCNA, PKP1, PNP, PRP4K, PSMD11, PTPRE, RAE1, RAMP1, RASSF2, RFTN1, RGS2,
RIN2, RREB1, RRM2, S100A7, S100A9, S100P, SEMA4C, SERPINB5, SFN, SLC38A2, SLC5A3, SLCO4A1, SMC4, SNRK, SNRPB, SNRPB2, SOX4, SPRED2, SPRR1A, SPRY2, SUV39H1, SWAP70, TACC2, TENT4A, TFAP2C,
TMEM97, TMX4, TSPAN8, TUBB2A, TUBB3, TUBB4B, TXLNA, UBE2C, USP22, ZMYM2

Set: LJP009 PC3 24H-CGP-60474-10
